# Lidocaine (hydrochloride)_SK-MEL-2

Organism: Homo sapiens
Source: Harmonizome dataset Tahoe Therapeutics Tahoe 100M Perturbation Atlas
Set type: drug perturbation
Association: gene-drug perturbation associations by differential expression of gene following drug perturbation
Measurement: gene expression by RNA-seq

Lidocaine (hydrochloride) perturbation in SK-MEL-2 cell line (Tahoe Therapeutics)

Increased expression (100):
- FLNA (filamin A)
- SERPINA3 (serpin family A member 3)
- PLEC (plectin)
- LOC112694756 (uncharaterized LOC112694756)
- PKM (pyruvate kinase M1/2)
- RNF213 (ring finger protein 213)
- PLAT (plasminogen activator, tissue type)
- SEPTIN9 (septin 9)
- PFKFB4 (6-phosphofructo-2-kinase/fructose-2,6-biphosphatase 4)
- MYH9 (myosin heavy chain 9)
- POTEF (POTE ankyrin domain family member F)
- CTTN (cortactin)
- RPL3 (ribosomal protein L3)
- CTNNA1 (catenin alpha 1)
- ANKRD1 (ankyrin repeat domain 1)
- MSN (moesin)
- HNRNPH1 (heterogeneous nuclear ribonucleoprotein H1)
- NAV2 (neuron navigator 2)
- SFTPA2 (surfactant protein A2)
- GALNT2 (polypeptide N-acetylgalactosaminyltransferase 2)
- ABTB2 (ankyrin repeat and BTB domain containing 2)
- MACF1 (microtubule actin crosslinking factor 1)
- RHOA (ras homolog family member A)
- CD59 (CD59 molecule (CD59 blood group))
- RUNX1 (RUNX family transcription factor 1)
- MCL1 (MCL1 apoptosis regulator, BCL2 family member)
- AMOTL1 (angiomotin like 1)
- ACTN1 (actinin alpha 1)
- SETD5 (SET domain containing 5)
- FLNB (filamin B)
- CYB5R3 (cytochrome b5 reductase 3)
- NAV1 (neuron navigator 1)
- EEF2 (eukaryotic translation elongation factor 2)
- TAF15 (TATA-box binding protein associated factor 15)
- HIVEP2 (HIVEP zinc finger 2)
- ITGA3 (integrin subunit alpha 3)
- EIF4G2 (eukaryotic translation initiation factor 4 gamma 2)
- ZMIZ1 (zinc finger MIZ-type containing 1)
- ZC3HAV1 (zinc finger CCCH-type containing, antiviral 1)
- HSP90AB1 (heat shock protein 90 alpha family class B member 1)
- TBC1D8 (TBC1 domain family member 8)
- ATP2B4 (ATPase plasma membrane Ca2+ transporting 4)
- CENPF (centromere protein F)
- SMAD3 (SMAD family member 3)
- ANGPTL4 (angiopoietin like 4)
- AKAP12 (A-kinase anchoring protein 12)
- RPS4X (ribosomal protein S4 X-linked)
- RANGAP1 (Ran GTPase activating protein 1)
- SYNE2 (spectrin repeat containing nuclear envelope protein 2)
- WWTR1 (WW domain containing transcription regulator 1)
- EZR (ezrin)
- ANXA2 (annexin A2)
- ASPM (assembly factor for spindle microtubules)
- TRIP12 (thyroid hormone receptor interactor 12)
- ABL2 (ABL proto-oncogene 2, non-receptor tyrosine kinase)
- RABGEF1 (RAB guanine nucleotide exchange factor 1)
- MAP4K4 (mitogen-activated protein kinase kinase kinase kinase 4)
- HDAC4 (histone deacetylase 4)
- DIAPH1 (diaphanous related formin 1)
- ADAR (adenosine deaminase RNA specific)
- ATXN1 (ataxin 1)
- NR3C1 (nuclear receptor subfamily 3 group C member 1)
- TOB2 (transducer of ERBB2, 2)
- AKAP13 (A-kinase anchoring protein 13)
- GAPDH (glyceraldehyde-3-phosphate dehydrogenase)
- CD44 (CD44 molecule (IN blood group))
- ACTG1 (actin gamma 1)
- CCND1 (cyclin D1)
- LAMB1 (laminin subunit beta 1)
- KTN1 (kinectin 1)
- CSNK1A1 (casein kinase 1 alpha 1)
- OSBPL10 (oxysterol binding protein like 10)
- IPO7 (importin 7)
- SPARC (secreted protein acidic and cysteine rich)
- PTPRG (protein tyrosine phosphatase receptor type G)
- DST (dystonin)
- DYNC1H1 (dynein cytoplasmic 1 heavy chain 1)
- H1-4 (H1.4 linker histone, cluster member)
- SP100 (SP100 nuclear body protein)
- LMNA (lamin A/C)
- PITPNC1 (phosphatidylinositol transfer protein cytoplasmic 1)
- ZMYND8 (zinc finger MYND-type containing 8)
- SLC38A2 (solute carrier family 38 member 2)
- WARS1 (tryptophanyl-tRNA synthetase 1)
- MBNL1 (muscleblind like splicing regulator 1)
- DNAJB6 (DnaJ heat shock protein family (Hsp40) member B6)
- SPTBN1 (spectrin beta, non-erythrocytic 1)
- NIBAN2 (niban apoptosis regulator 2)
- TIMP2 (TIMP metallopeptidase inhibitor 2)
- FAM78B (family with sequence similarity 78 member B)
- RPS3 (ribosomal protein S3)
- WWOX (WW domain containing oxidoreductase)
- TPM3 (tropomyosin 3)
- SLC7A5 (solute carrier family 7 member 5)
- FNDC3B (fibronectin type III domain containing 3B)
- PALM2AKAP2 (PALM2 and AKAP2 fusion)
- HNRNPA3 (heterogeneous nuclear ribonucleoprotein A3)
- SRRM2 (serine/arginine repetitive matrix 2)
- ETV6 (ETS variant transcription factor 6)
- ZC3H7B (zinc finger CCCH-type containing 7B)

Decreased expression (100):
- NLGN1 (neuroligin 1)
- FN1 (fibronectin 1)
- LSAMP (limbic system associated membrane protein)
- SERPINE2 (serpin family E member 2)
- IMMP2L (inner mitochondrial membrane peptidase subunit 2)
- HSPA5 (heat shock protein family A (Hsp70) member 5)
- VIM (vimentin)
- CXCL8 (C-X-C motif chemokine ligand 8)
- IL1RAP (interleukin 1 receptor accessory protein)
- CANX (calnexin)
- MT2A (metallothionein 2A)
- TNNC1 (troponin C1, slow skeletal and cardiac type)
- FRMD4A (FERM domain containing 4A)
- CADM1 (cell adhesion molecule 1)
- MMP12 (matrix metallopeptidase 12)
- TMSB10 (thymosin beta 10)
- ARHGAP5 (Rho GTPase activating protein 5)
- GBE1 (1,4-alpha-glucan branching enzyme 1)
- FMN1 (formin 1)
- EHBP1 (EH domain binding protein 1)
- MARCHF1 (membrane associated ring-CH-type finger 1)
- EIF1 (eukaryotic translation initiation factor 1)
- SBF2 (SET binding factor 2)
- GULP1 (GULP PTB domain containing engulfment adaptor 1)
- INPP5F (inositol polyphosphate-5-phosphatase F)
- HSP90B1 (heat shock protein 90 beta family member 1)
- RPL34 (ribosomal protein L34)
- FHIT (fragile histidine triad diadenosine triphosphatase)
- ICAM1 (intercellular adhesion molecule 1)
- FMNL2 (formin like 2)
- CLINT1 (clathrin interactor 1)
- SLC25A36 (solute carrier family 25 member 36)
- IGF1R (insulin like growth factor 1 receptor)
- SYNCRIP (synaptotagmin binding cytoplasmic RNA interacting protein)
- TFDP2 (transcription factor Dp-2)
- MT1X (metallothionein 1X)
- DCBLD2 (discoidin, CUB and LCCL domain containing 2)
- DLGAP1 (DLG associated protein 1)
- RBPJ (recombination signal binding protein for immunoglobulin kappa J region)
- TPTEP2-CSNK1E (TPTEP2-CSNK1E readthrough)
- PPP2CA (protein phosphatase 2 catalytic subunit alpha)
- TP63 (tumor protein p63)
- JMJD1C (jumonji domain containing 1C)
- LINGO2 (leucine rich repeat and Ig domain containing 2)
- TFRC (transferrin receptor)
- PTTG1IP (PTTG1 interacting protein)
- PUM2 (pumilio RNA binding family member 2)
- NAMPT (nicotinamide phosphoribosyltransferase)
- ERO1A (endoplasmic reticulum oxidoreductase 1 alpha)
- NGLY1 (N-glycanase 1)
- DIAPH2 (diaphanous related formin 2)
- CNIH3 (cornichon family AMPA receptor auxiliary protein 3)
- RNF24 (ring finger protein 24)
- KMT2C (lysine methyltransferase 2C)
- LMAN1 (lectin, mannose binding 1)
- VDAC1 (voltage dependent anion channel 1)
- ARL6IP1 (ARL6 interacting reticulophagy regulator 1)
- STRN3 (striatin 3)
- CNKSR3 (CNKSR family member 3)
- NRG3 (neuregulin 3)
- STAG2 (STAG2 cohesin complex component)
- RNF130 (ring finger protein 130)
- IL1RAPL1 (interleukin 1 receptor accessory protein like 1)
- TIMP3 (TIMP metallopeptidase inhibitor 3)
- LCORL (ligand dependent nuclear receptor corepressor like)
- COMMD10 (COMM domain containing 10)
- SCD (stearoyl-CoA desaturase)
- RSL1D1 (ribosomal L1 domain containing 1)
- KPNB1 (karyopherin subunit beta 1)
- PLOD2 (procollagen-lysine,2-oxoglutarate 5-dioxygenase 2)
- ZNF292 (zinc finger protein 292)
- RPL30 (ribosomal protein L30)
- ITPR1 (inositol 1,4,5-trisphosphate receptor type 1)
- MON2 (MON2 regulator of endosome-to-Golgi trafficking)
- NRN1 (neuritin 1)
- TFPI2 (tissue factor pathway inhibitor 2)
- PTPRM (protein tyrosine phosphatase receptor type M)
- SENP5 (SUMO specific peptidase 5)
- PEX5L (peroxisomal biogenesis factor 5 like)
- LARS1 (leucyl-tRNA synthetase 1)
- RAD21 (RAD21 cohesin complex component)
- CFDP1 (chromatin remodeling protein CFDP1)
- TRIM33 (tripartite motif containing 33)
- SOX5 (SRY-box transcription factor 5)
- CCDC47 (coiled-coil domain containing 47)
- MCTP2 (multiple C2 and transmembrane domain containing 2)
- ARFGEF3 (ARFGEF family member 3)
- GNAI3 (G protein subunit alpha i3)
- FILIP1 (filamin A interacting protein 1)
- NR6A1 (nuclear receptor subfamily 6 group A member 1)
- KDM3A (lysine demethylase 3A)
- U2SURP (U2 snRNP associated SURP domain containing)
- IFRD1 (interferon related developmental regulator 1)
- RPL12 (ribosomal protein L12)
- ABI1 (abl interactor 1)
- SEC63 (SEC63 protein translocation regulator)
- ROBO2 (roundabout guidance receptor 2)
- NSUN6 (NOP2/Sun RNA methyltransferase 6)
- NDRG1 (N-myc downstream regulated 1)
- RBMS3 (RNA binding motif single stranded interacting protein 3)
